Rapamycin-60 mg/kg in CMC-Rat-Heart-1d
Rattus norvegicus, Enrichr library DrugMatrix

Set type: genes differentially expressed in rat or human cells and tissues after a compound
Resource: https://ntp.niehs.nih.gov/drugmatrix/

Up-regulated or higher (305):
Scn4a, Sert1, Man1c1, Notch1, Eci3, Cnppd1, Pdlim3, Nedd8, Glod5, Tln1, Bag1, Urod, Mrps24, Ehd2, Apoo, Slc4a1ap, Srrm2, Luc7l2, Tmem14c, Atp5mf, Amfr, Churc1, Nexn, Araf, Rpl12,
Eml2, Sgta, Acadl, Mlycd, Pfdn1, Herpud1, Hip1, RGD1561181, Plaat3, Eef2, Adprhl1, Cdv3l1, Echs1, Fitm2, Psmc2, Bola1, Pofut2, Naxe, Galnt2, Tpd52l1, Dhrs7c, Kcnt1, Dgat2, Prph, Gpcpd1,
Snx33, Phospho1, Atp6v0b, Pccb, Banf1, Abcf1, Qki, Arrdc2, Zfp219, Rpl10a, Hspa4, Pde4dip, Rack1, Micos10, Psma5, Park7, Swi5, Ola1, Rps19, Sparc, Clybl, Ldhb, Ldb3, Rps10, Plpp7,
Fabp4, Mdh2, Mdh1, Ccng1, Uqcrh, Arhgap21, Decr1, Hsbp1, Gbe1, Cox18, Rpl29, Lgalsl, Armc10, Rtn2, Tyrobp, Ramp2, Cox6a2, Jtb, Faap24, Clic2, Psmb7, Usp14, Bach1, Tmem256, Per1,
Lgals1, Idh3g, Ifngr1, Usp2, Use1, Ndufb8, Med1, Itpa, Rpsa, Ccnd2, H1f0, Ndufa10l1, Uqcc2, Ddx24, Ndufb7, Fh, Ran, Mrpl27, Mrpl11, Nploc4, Bhlhe41, Me3, Actn2, Timp4, Chst10,
Tcf4, Dnlz, LOC100125365, Tmem134, Raly, Cox10, Nme2, Acadvl, Pts, Mmp14, Sptbn1, Ppp1r18, Srgn, Tpt1, Hand1, Mrps9, Dsp, Ap2m1, Rps17, Dhrs11, Dennd2b, Rangrf, Rbis, Dnajc15, Rpl6,
Lynx1, Gabarap, Fam76a, Isg20l1, Nsa2, Slc48a1, Ubr4, Klf9, Mrps35, Vim, Glul, Acads, Ybx1, Fbxw5, Alpk3, Irf9, Pklr, Bag3, Fzd5, Pcca, Kmt5a, Cpt2, Ndufa3, Atp5po, Selenoh,
Adamtsl4, Phpt1, Slc25a30, Stx4, Lmod2, Rps20, Ehd4, Timm10, Atp5mc1, Rps3a, Habp4, Mrps23, Hrg, Aqp7, Spop, Coq3, Irf2bpl, Suclg1, Crat, Cox7b, Coa5, Ndufs2, Tacr1, Rps8, Rps6,
Fkbp5, Xirp1, Pxmp2, Mpst, Ndufb5, Akr1a1, Akr1b1, Etfb, Rnaset2, Pcmtd2, Eef1b2, Napa, C1qbp, Dio1, Pkig, Ndufs6, Smtn, Ckm, Ndufv2, Lage3, Cidea, Sesn1, St3gal5, S100a13, Pgk1,
Kmt2b, Prdx2, Dcxr, Ccl5, Lrg1, Ak3, Ddx6, Vegfb, Mrpl28, Brox, Cops4, Hopx, Plec, Bckdhb, Atp5f1c, Psmc1, Inhbe, Utp3, Cyb5b, Obscn, Lamp1, Kmt5c, Pik3ip1, Pgp, Mbd3,
Mknk1, Rpl39, Vps25, Rpl32, Mtarc2, Babam2, Mylk3, Acaa2, Mrps16, Sod1, Ndufaf8, Fam162a, Tob2, Nop53, Fundc1, Col6a1, Ibsp, Trak1, Smad5, Psme1, Tcea3, Usf2, Samm50, Ptp4a3, Arl6ip5,
Akap17a, Capn15, Mrpl30, Pdia3, Ndufb10, Sars1, Pdlim1, Dusp3, Med25, Hspb6, Kdelr1, Dapk1, Mgat3, Arl2bp, Csde1, Cdipt, Shank3, Sms, Selenow, Papss1, Son, Actr10, Snrpel1, Selenbp1, Psmc4,
Psma6, Phlda3, Fahd2a, Map1a, Tle5

Down-regulated or lower (294):
Abhd8 Abi1 Ackr3 Acsl1 Acta1 Adamts1 Adora3 Afg3l2 Agl Akt2 Alas1 Alas2 Aldh3a2 Ankrd10 Anp32e Anxa1 Anxa5 Arf4 Arl8b Asic3 Atad1 Atp1b1 Atp1b3 Atp2b1 Atp5f1a
Atp5f1d Atp5mc3 Atp6v1c1 Baat Bcas2 Bmal1 Bsg Bzw1 Bzw2 C13h1orf115 Calm3 Canx Casq2 Cav1 Cavin1 Cavin3 Ccdc47 Ccn2 Ccn3 Ccni Cd36 Cd48 Cd63 Cdc42 Cdc50a
Cdc5l Cdkn1a Cert1 Chtopl1 Cisd1 Clic4 Clic5 Cltc Clu Col4a1 Col4a5 Col5a1 Col5a3 Col6a3 Copb2 Cops9 Cox5a Cox7a2l Cox8b Cpeb4 Crym Cs Cstb Ctbp1 Cxxc5
Cycs Dcn Ddx27 Dennd5a Dlat Dlc1 Dnaaf9 Dnaja2 Dnpep Dpp7 Dram2 Dstn Dus1l Dusp7 Dync1li2 Dynll1 Ece1 Ednra Egln1 Egln3 Eif5 Eln Emc10 Fat1 Fbxw11
Fermt2 Fhl1 Fhl2 Fndc3b G0s2 Gask1b Ghdc Gja1 Gnb1 Golga4 Gpc1 Gsta2 Gyg1 Gypc Hacd1 Hcfc1r1 Hipk1 Hmga2 Hmgn3 Hnrnpa1 Hnrnpk Hnrnpm Hprt1 Hspa5 Hspa8
Hspb7 Hspe1 Htra3 Immt Inpp5a Itga7 Itgb1 Ivns1abp Kansl2 Kat2b Katnbl1 Kcnk3 Kdelr2 Lamtor1 Lamtor3 Ldha Ldhal1 LOC120101643 LOC120102456 LOC685548 LOC690109 Loxl1 Ltbp4 Lum Map3k12
Mcee Mcrip2 Mfn2 Morc3 Mpc1 Mrps25 Mrps5 Mrps7 Mtx2 Myadm Myh11 Myl3 Nap1l4 Ndrg4 Ndufa5 Ndufb11 Nek7 Nfe2l2 Nlgn2 Nnt Npm1 Nptn Nudt4 P4hb Pabir1
Pacsin2 Pcbp1 Pdp1 Pecr Penk Pgam1 Pgap6 Phb2 Pitpnb Plaa Plat Plekhb2 Pln Plod2 Pmp22 Pmpca Pnrc1 Pnrc2 Pole4 Postn Ppfibp1 Ppm1a Ppm1b Ppp1cb Ppp1r14c
Ppp2ca Prdx1 Prkar1a Psma1 Rab11a Rab11b Rab21 Rab28 Ranbp9 Rbbp7 Rcan2 Retreg1 Retsat Rhoa Rhot1 Rnf10 Rnpep Rpl10 Rpl23 Rps11 Rrad Rraga Rtl8a S100a4 Scn7a
Scp2 Sdcbp Sec11a Selenof Selenop Septin2 Serpini2 Shmt2 Slain2 Slc16a1 Slc25a3 Slc25a4 Slc2a4 Slc30a9 Slc35f5 Slc38a2 Slc6a8 Sltm Snrpb Snw1 Snx3 Sorbs1 Sox18 Sparcl1 Spcs3
Ssr2 Stard7 Sub1 Tagln Tagln2 Tcp1 Tfam Tgm2 Thada Timm23 Tjp1 Tln2 Tmcc2 Tmed2 Tmpo Tnfrsf12a Tns1 Tpm2 Tpm4 Tppp3 Trim72 Tsc22d1 Tspan12 Tspan3 Ttn
Tuba1b Tubb4b Txn1 Txnip Uba2 Ube2b Ube2g1 Ubqln1 Uqcrc2 Uso1 Usp28 Vdac2 Vegfa Vps29 Vps51 Wsb2 Ywhah Zbtb7a Zfp36l1
